# Chlorpyrifos-82 mg/kg in CMC-Rat-Heart-3d

Organism: Rattus norvegicus
Source: Enrichr library DrugMatrix
Set type: genes differentially expressed in rat or human cells and tissues after a compound
Resource: https://ntp.niehs.nih.gov/drugmatrix/

Up-regulated or higher (304):
Kcna2, Inpp5a, Aldh6a1, Cox8b, Cxxc5, Katnbl1, Ehd4, Csde1, Csrp3, Asxl1, Gpc1, Hmgn1, Htra3, Ghdc, Hrg, Mylk3, Spop, Uqcrh, Fam162a, Apoo, Gpat4, Wipf3, Cep19, Arl6ip5, Dlc1,
Postn, Xab2, Gsta2, Ndufa3, Chst10, Pde4dip, Sds, Prph, Tardbp, Clcn1, Gadd45a, Atp1b1, Anxa1, Ptgr2, Idh3a, C1h19orf81, Hadh, Rhot1, Acat1, Col6a3, Pacsin3, Mag, Ran, Mtx2, Atp5mf,
Tnks2, Adora3, Hand1, Zfx, Ndufa5, Hspb6, Tsc22d1, Myh9, Usp2, Adgre5, Copz2, Wbp2, Mgp, Palm2akap2, Kmt2b, Rpl29, Smap2, Gabpb1, Cdv3l1, Mmrn2, Timm8a1, Ppp2ca, Ugp2, Cryab, Baiap2,
Sorbs2, Shank3, Itgb1, Pnpla2, Rmnd5a, Gask1b, Rtn4, Penk, Septin2, Nptxr, Rnase4, Strn4, Immt, Atp5mc1, Ltbp4, Slc25a4, Commd9, Fgl2, Snx33, Mdh2, Pyroxd2, Ypel3, Xirp1, Echs1, Vegfa,
Ccl2, Mrpl42, Azi2, Serf2, Ak3, Arhgef3, Larp4b, Fez2, Stx4, Pdk4, Acta1, Bckdk, Cdk19, Rbbp7, Sdhb, Tnfsf12, Aoc3, Emc2, R3hdm2, Ndufb5, Plec, Bckdhb, Rab31, Hprt1, Nploc4,
Dnpep, Fabp4, Etfb, Dapk1, Marchf6, Selenop, Mrpl30, Pabir1, Tnfrsf12a, Hmga2, Ahdc1, Rnf10, Papss1, Ttn, Popdc2, Hadhb, Poll, Coq10a, Pcsk6, Ppp1r9b, Baat, Hspa8, Nop10, Faap24, Hspb8,
Slc35f5, Scn1b, Isyna1, Raly, Bag3, Mypn, Capn15, Adprhl1, Cs, Depp1, Kiaa1191, Ybx1, Rerg, Ucp2, Pts, Akt1, Acta2, Mllt6, Park7, Sorbs1, Son, Rbm10, Acp6, Srsf5, Lamp1,
Atp5f1a, Cox7b, Mrps5, Tjp1, S100a4, Qki, Plbd2, Sctr, Ccdc80, Phb2, Ppp4r3a, Nr0b2, Rhoa, Nlgn2, Dsp, Slc30a9, Tmem248, Cyb5b, Slc12a7, Il16, Folr1, Vps51, Dock9, Hk1, Sparcl1,
Tmem50b, Clu, Atf3, Dusp2, Jup, Cdk11bl1, Mgat3, Dram2, Clic2, Kank1, Card19, Zfp36l2, Ccdc47, Gda, Krcc1, Ptp4a3, Tns1, Lmcd1, Rai14, Gfpt2, Rere, Hspb7, Akt2, Pecr, Pdlim3,
Stat3, Ptpn11, Fam120a, Zfp638, Rrp7a, Inhbe, Stard7, Cox15, Dusp5, Coa5, Tcp11l2, Eln, Mpp1, Slc6a8, Hmgn3, HIAT1, Plk2, Nfe2l2, Atp5mc3, Hrc, Gatad2b, Txlnb, Perp, Tpm1, Rab21,
Ldhb, Banf1, Lamtor2, Junb, Map1a, Fth1, Lamb1, Fhl1, Glod5, Sdcbp, Micos10, Hddc3, Ctnnal1, Tgm2, Nrep, Ikzf5, Myadm, Jade1, Scn4a, Ngdn, Cycs, Cavin1, Nsmaf, LOC690109, Dusp7,
Txnip, Hdac7, Zc3h15-ps3, Pln, Efr3a, Psmb7, Bhlhe41, Inha, Aopep, Rhoc, Entrep1, Khdc4, Pdlim1, C13h1orf115, Tm9sf2, Pdcd6, Ndufs2, Rbm18, Mmp2, Vegfb, Slc20a2, Adamts1, Atp5po, Mpc1, Eef2,
Ndufs6, Ubqln4, Hectd1, Rac1

Down-regulated or lower (296):
Acaa2, Acadl, Acadvl, Actn2, Akr1a1, Akr1b1, Alad, Aldh3a2, Anapc5, Ankmy2, Ap2m1, Araf, Arhgap21, Arid2, Arl1, Arl2bp, Arl8b, Asb8, Atp5f1c, Atp5f1d, Atp5mc2, Atp5pb, Atp6v1f, Bnip1, Bola1,
Bpnt1, Bsg, Bzw2, C1h11orf58, C1qbp, C20h6orf136, C7h8orf82, Cacul1, Calm2, Cavin3, Ccdc141, Ccng1, Cd36, Cd48, Cd74, Chrac1, Churc1, Ciapin1, Cidea, Cisd1, Ckm, Cmc1, Cnn3, Col4a5, Cope,
Cops9, Coq3, Coq7, Cox10, Cox14, Cox18, Cox19, Cox5a, Cox6a2, Cpd, Crat, Cuta, Dab2ip, Dcn, Ddc, Decr1, Dek, Dhrs7c, Dlat, Dnajc15, Dstn, Dus1l, Dusp3, Dync1i2, Dynll1,
Eci3, Eif2s1, Eif5, Emc10, Exosc4, Fads3, Fahd2a, Fbxo6, Fbxw5, Fhl2, Flna, Fmc1, G0s2, Gadd45gip1, Gbe1, Gipc2, Grn, Grpel1, Guk1, Hhatl, Hnrnpm, Hopx, Hspe1, Ibsp, Id1,
Idh3g, Igfbp5, Irf7, Itga7, Itgb1bp2, Itm2c, Itpa, Ivd, Jkamp, Kat2b, Kgd4, Pnp, Lamtor1, Ldha, Ldhal1, Lgals3bp, Lmod2, LOC120101643, Lrpprc, Ltap1, Macrod1, Maf1, Map4k3, Mavs, Mcrip2,
Mdh1, Mif, Miga2, Mlip, Mrfap1, Mrpl15, Mrpl16, Mrpl17, Mrpl27, Mrpl43, Mrps16, Mrps23, Mrps24, Mrps30, Mrps7, Mtarc2, Mtus1, Mybpc3, Nap1l4, Naxe, Ndufa10l1, Ndufaf3, Ndufaf8, Ndufb10, Ndufb11,
Ndufb8, Ndufs7, Nedd4, Nedd8, Nek7, Nexn, Nid2, Nit2, Nme2, Nnt, Npc2, Npm1, Nsun2, Ntmt1, Nudt21, Nudt7, Ola1, Osbp, Ostf1, P4hb, Pacc1, Pccb, Pcolce, Pfdn5, Pgam1,
Pgk1, Pkp2, Pla2g5, Plin3, Plpp3, Pnrc1, Pole4, Ppp1cb, Ppp1r14c, Ppp1r3c, Ppp2r1b, Prcc, Prdx1, Prdx2, Prp2, Psma2, Psma5, Psma6, Psmb3, Psmc1, Psmd6, Psme1, Psme2, Psmg1, Ptcd3,
Puf60, Rab11a, Rack1, Rangrf, Rbm8a, Rbpms, RGD1561181, RGD1564906, RGD1565157, Rheb, Rpl10, Rpl10a, Rpl12, Rpl21, Rpl23, Rpl32, Rpl39, Rpl6, Rps10, Rps11, Rps15, Rps17, Rps19, Rps20, Rps3a,
Rps6, Rraga, Rsl1d1, RT1-Da, Rxrg, Samm50, Sdhd, Selenow, Sert1, Sh3bgr, Slc25a20, Slc25a3, Slc38a2, Slc4a1ap, Smad5, Smarcd3, Smim7, Smpd1, Snapin, Snrpel1, Sod1, Sparc, Spcs3, Stk10, Sub1,
Suclg1, Sumo3, Tagln2, Tbca, Tceal9, Tcp1, Timm13, Timm17a, Timm21, Timm23, Tle5, Tmcc2, Tmed7, Tmed9, Tmem223, Tmem256, Tmem38a, Tmem50a, Tmem82, Tnni3, Tob2, Tpd52l1, Tpm2, Tppp3, Tpt1,
Trappc2, Trappc2l, Tsc22d4, Tsen34, Tspan3, Tuba1b, Tubb4b, Tubb5, Txn1, Unc119, Uqcrc2, Urod, Use1, Usp14, Vdac2, Vdac3, Vim, Wdr1, Wsb2, Xpo7, Zfp219
